# TNPO3

Organism: Homo sapiens
Source: CM4AI KOLF21J CRISPRi Gene Perturbation Atlas, Harmonizome

Up-regulated genes (232):
ABCG4, ACAN, ACKR3, ADAMTS1, ADGRF1, ADRA1A, AIRE, ALAS2, ALOX5AP, ANGPTL3, APOC2, ARC, ASB12, ATP5F1E, ATP5MGL, BNIPL, BTN1A1, BTNL9, C11orf91, C1orf87, C5orf63, C8orf74, CA10, CABCOCO1, CACNA1F,
CALM3, CARD9, CBLIF, CCDC13, CCL5, CD164L2, CD53, CDH18, CER1, CFAP157, CFAP58, CIAO2B, CLEC4D, CNTNAP1, CNTNAP4, COX7B, CPO, CRIP1, CSMD3, CSNK2A2IP, CTHRC1, CXCL13, CXCL14, CYB561D1, CYFIP2,
CYP2E1, DCAF12L2, DGUOK, DNTT, DRD4, DUSP29, EIF4E2, ELN, ENPP4, EPPIN, ERVV-2, EVI2A, FAM153A, FAM181B, FAM240C, FAM3D, FAM53A, FAM76B, FAM90A1, FBXO46, FGF18, FGR, FRMPD1, FTH1, FUT3,
FZD9, GCKR, GDPD4, GJD2, GLB1L2, GNGT2, GOLGA6B, GPR141, GPR21, GPR22, GUCY1A1, HAL, HES4, HSD17B13, HSPH1, HTR1B, HYDIN, IFIT2, IL16, IL19, IL1R1, IL36R, IP6K3, IRF4, IRF5,
ITGB2, ITIH6, KCNH1, KCNK2, KHDC4, KIAA2012, KIRREL2, KRT36, LAMP5, LBHD1, LDLRAD2, LEFTY1, LEP, LGSN, LPO, LRIT3, LRRC32, LRRC58, LRRIQ3, LTA, LURAP1L, LY6G6D, MED22, METTL17, MS4A5,
MST1, MT1M, MYH2, MYH7B, MZB1, NCR3, NDUFAF3, NGEF, NLRC4, NOLC1, NOTCH1, NTN5, OASL, OR2A5, OR2B6, OR2T8, OR6J1, OTUD6A, OXSR1, P2RY13, PACRGL, PADI4, PARP15, PCDH9, PCDHB11,
PCDHGA3, PCSK1, PEX10, PIK3R2, PKD1L1, PLA2G2A, PLA2G2C, PLAAT3, PMAIP1, POU4F3, PPP1R36, PRDM16, PRG4, PRRX2, PRSS53, PSPN, PTGIR, PVALEF, RALY, RAMP1, RASA4B, RHOJ, RHOV, RIBC1, RNASE10,
RPA4, RPL23A, RPL8, RSPH10B2, S1PR5, SIM1, SLC13A1, SLC15A2, SLC22A7, SLC25A45, SLC26A1, SLC44A5, SLC4A3, SLC6A16, SLC7A8, SMIM19, SNX9, SRD5A2, STAR, STARD6, STK31, STRA8, SUPV3L1, SYCP1, SYT2,
SYTL4, TAF9B, TAGLN2, TATDN2, TBCE, TEX11, TEX46, TGFB3, THSD8, TKTL1, TLR2, TM4SF20, TM7SF3, TMC2, TMC3, TMEM151A, TMEM200C, TMEM45B, TMOD1, TNFRSF13B, TNR, TPRA1, TRAPPC2L, TRIM6, TSPAN32,
UBFD1, UFM1, UGT1A8, UPK3BL2, ZCCHC12, ZNF181, ZNF674
